Organism: Homo sapiens
Source: Harmonizome dataset LINCS L1000 CMAP Signatures of Differentially Expressed Genes for Small Molecules
Set type: small molecule perturbation
Association: gene-small molecule associations by differential expression of gene following small molecule perturbation
Measurement: gene expression by L1000 assay

Increased expression (74):
AZU1, ASPN, ZFP36L2, ZNF264, CPA3, ESR1, NPIPB3, C3, GREM1, PERP, CFLAR, IGLV1-40, CFD, PYCARD, DCN, COG7, REG1A, ZNF331, MAPK13, KRT19, KLK1, DSP, CA12, IGLJ3, THBS2,
HMGCS2, TRAF3IP2, RNF128, CLDN7, POLD4, HSPA2, ATP5F1D, IGLV2-23, MFAP5, BTG1, GATAD1, PRTN3, IGKV4-1, BEX4, MAPKAPK5, FNDC3B, ZNF91, SERPINB2, CFB, IGHD, VCAN, SULT1A1, IGHM, SATB2, 1060P11.3,
POSTN, IGKV1-5, HLA-DQA1, NIBAN1, IL7R, RHOBTB3, COL15A1, ELANE, TNFSF10, CDC50B, CASP1, PLPP3, IGKV3-20, GLRX, ETFB, PXN, IGKC, MMP7, DEFB1, DPP4, RAB25, CLEC11A, KLRB1, ANPEP

Decreased expression (113):
- AGPAT5 (1-acylglycerol-3-phosphate O-acyltransferase 5)
- ALDH1A2 (aldehyde dehydrogenase 1 family member A2)
- ARHGAP29 (Rho GTPase activating protein 29)
- ARL4C (ARF like GTPase 4C)
- ARL6IP1 (ARL6 interacting reticulophagy regulator 1)
- ARPP19 (cAMP regulated phosphoprotein 19)
- ATP1A2 (ATPase Na+/K+ transporting subunit alpha 2)
- ATP6V1D (ATPase H+ transporting V1 subunit D)
- CACYBP (calcyclin binding protein)
- CAPZB (capping actin protein of muscle Z-line subunit beta)
- CAV1 (caveolin 1)
- CBX1 (chromobox 1)
- CCNA2 (cyclin A2)
- CD47 (CD47 molecule)
- CDH2 (cadherin 2)
- CDK4 (cyclin dependent kinase 4)
- CENPU (centromere protein U)
- CHST15 (carbohydrate sulfotransferase 15)
- CKS2 (CDC28 protein kinase regulatory subunit 2)
- CORO1C (coronin 1C)
- CSRP1 (cysteine and glycine rich protein 1)
- CYP4B1 (cytochrome P450 family 4 subfamily B member 1)
- DCK (deoxycytidine kinase)
- DHCR24 (24-dehydrocholesterol reductase)
- DHX15 (DEAH-box helicase 15)
- DKK1 (dickkopf Wnt signaling pathway inhibitor 1)
- DNAJA1 (DnaJ heat shock protein family (Hsp40) member A1)
- DTL (denticleless E3 ubiquitin protein ligase adapter)
- DYNLL1 (dynein light chain LC8-type 1)
- DZIP3 (DAZ interacting zinc finger protein 3)
- EIF4E (eukaryotic translation initiation factor 4E)
- ELOVL5 (ELOVL fatty acid elongase 5)
- EPB41L2 (erythrocyte membrane protein band 4.1 like 2)
- ERH (ERH mRNA splicing and mitosis factor)
- FABP7 (fatty acid binding protein 7)
- FDFT1 (farnesyl-diphosphate farnesyltransferase 1)
- G3BP1 (G3BP stress granule assembly factor 1)
- G3BP2 (G3BP stress granule assembly factor 2)
- GDI2 (GDP dissociation inhibitor 2)
- HACD3 (3-hydroxyacyl-CoA dehydratase 3)
- HMGN3 (high mobility group nucleosomal binding domain 3)
- HSPA8 (heat shock protein family A (Hsp70) member 8)
- HSPH1 (heat shock protein family H (Hsp110) member 1)
- IFT25 (intraflagellar transport 25)
- IGFBP3 (insulin like growth factor binding protein 3)
- ITGB5 (integrin subunit beta 5)
- JPT2 (Jupiter microtubule associated homolog 2)
- KIAA0232 (KIAA0232)
- KIF2C (kinesin family member 2C)
- LDHB (lactate dehydrogenase B)
- LIMCH1 (LIM and calponin homology domains 1)
- LSM6 (LSM6 homolog, U6 small nuclear RNA and mRNA degradation associated)
- MAF (MAF bZIP transcription factor)
- MARCKS (myristoylated alanine rich protein kinase C substrate)
- MARCKSL1 (MARCKS like 1)
- MLLT11 (MLLT11 transcription factor 7 cofactor)
- MSMO1 (methylsterol monooxygenase 1)
- MYH10 (myosin heavy chain 10)
- NAP1L1 (nucleosome assembly protein 1 like 1)
- NEFH (neurofilament heavy chain)
- NIPSNAP1 (nipsnap homolog 1)
- NLGN4X (neuroligin 4 X-linked)
- NREP (neuronal regeneration related protein)
- NUCKS1 (nuclear casein kinase and cyclin dependent kinase substrate 1)
- NUP62 (nucleoporin 62)
- PALLD (palladin, cytoskeletal associated protein)
- PANK2 (pantothenate kinase 2)
- PCNA (proliferating cell nuclear antigen)
- PEBP1 (phosphatidylethanolamine binding protein 1)
- POLE2 (DNA polymerase epsilon 2, accessory subunit)
- PPP2R3C (protein phosphatase 2 regulatory subunit B''gamma)
- PSIP1 (PC4 and SRSF1 interacting protein 1)
- PSMA6 (proteasome 20S subunit alpha 6)
- PTP4A2 (protein tyrosine phosphatase 4A2)
- RAPGEF2 (Rap guanine nucleotide exchange factor 2)
- RBBP4 (RB binding protein 4, chromatin remodeling factor)
- RPA1 (replication protein A1)
- RPL38 (ribosomal protein L38)
- RPS11 (ribosomal protein S11)
- S100A10 (S100 calcium binding protein A10)
- SARAF (store-operated calcium entry associated regulatory factor)
- SCD (stearoyl-CoA desaturase)
- SCGB1A1 (secretoglobin family 1A member 1)
- SEH1L (SEH1 like nucleoporin)
- SELENOP (selenoprotein P)
- SEPHS1 (selenophosphate synthetase 1)
- SEPTIN7 (septin 7)
- SERBP1 (SERPINE1 mRNA binding protein 1)
- SMARCA5 (SNF2 related chromatin remodeling ATPase 5)
- SNN (stannin)
- SOX11 (SRY-box transcription factor 11)
- SRSF7 (serine and arginine rich splicing factor 7)
- STMN1 (stathmin 1)
- SUPT16H (SPT16 homolog, facilitates chromatin remodeling subunit)
- SYNM (synemin)
- TDG (thymine DNA glycosylase)
- TGFBI (transforming growth factor beta induced)
- TIMM17A (translocase of inner mitochondrial membrane 17A)
- TMPO (thymopoietin)
- TMX1 (thioredoxin related transmembrane protein 1)
- TOX (thymocyte selection associated high mobility group box)
- TUBB (tubulin beta class I)
- TUBB2B (tubulin beta 2B class IIb)
- TYMS (thymidylate synthetase)
- UCP2 (uncoupling protein 2)
- USP14 (ubiquitin specific peptidase 14)
- VOPP1 (VOPP1 WW domain binding protein)
- WDR1 (WD repeat domain 1)
- XPO1 (exportin 1)
- YBX3 (Y-box binding protein 3)
- YTHDF2 (YTH N6-methyladenosine RNA binding protein F2)
- YWHAE (tyrosine 3-monooxygenase/tryptophan 5-monooxygenase activation protein epsilon)
- YWHAQ (tyrosine 3-monooxygenase/tryptophan 5-monooxygenase activation protein theta)

Gene list: BRD-A22032524_-666_NPC_24.0_h_10.0_um
